# LJP005 MDAMB231 24H-PD-0325901-10

Organism: Homo sapiens
Source: Enrichr library LINCS L1000 Chem Pert
Set type: genes differentially expressed after treatment with a drug or compound
Resource: https://clue.io/

Up-regulated or higher (121):
- ABCC1 (ATP binding cassette subfamily C member 1 (ABCC1 blood group))
- ABHD4 (abhydrolase domain containing 4, N-acyl phospholipase B)
- ACKR3 (atypical chemokine receptor 3)
- ADA (adenosine deaminase)
- ADAMTS1 (ADAM metallopeptidase with thrombospondin type 1 motif 1)
- ATF3 (activating transcription factor 3)
- BAMBI (BMP and activin membrane bound inhibitor)
- BCAM (basal cell adhesion molecule (Lutheran blood group))
- BIRC3 (baculoviral IAP repeat containing 3)
- BST2 (bone marrow stromal cell antigen 2)
- BTG1 (BTG anti-proliferation factor 1)
- BTG2 (BTG anti-proliferation factor 2)
- C1R (complement C1r)
- C1S (complement C1s)
- CAPN1 (calpain 1)
- CBLB (Cbl proto-oncogene B)
- CDH11 (cadherin 11)
- CFB (complement factor B)
- COL4A5 (collagen type IV alpha 5 chain)
- CRIP1 (cysteine rich protein 1)
- CYP1B1 (cytochrome P450 family 1 subfamily B member 1)
- DAPK1 (death associated protein kinase 1)
- DDX3Y (DEAD-box helicase 3 Y-linked)
- DHCR24 (24-dehydrocholesterol reductase)
- DHRS2 (dehydrogenase/reductase 2)
- DNAJB2 (DnaJ heat shock protein family (Hsp40) member B2)
- DUSP1 (dual specificity phosphatase 1)
- EFEMP1 (EGF-like fibulin extracellular matrix protein 1)
- EFHD1 (EF-hand domain family member D1)
- EFNA1 (ephrin A1)
- EIF1AY (eukaryotic translation initiation factor 1A Y-linked)
- EZR (ezrin)
- F11R (F11 receptor)
- FADS3 (fatty acid desaturase 3)
- FGFR2 (fibroblast growth factor receptor 2)
- FGG (fibrinogen gamma chain)
- FILIP1L (filamin A interacting protein 1 like)
- FOLR1 (folate receptor alpha)
- FOSL2 (FOS like 2, AP-1 transcription factor subunit)
- FTH1 (ferritin heavy chain 1)
- FYN (FYN proto-oncogene, Src family tyrosine kinase)
- GABARAPL1 (GABA type A receptor associated protein like 1)
- GADD45A (growth arrest and DNA damage inducible alpha)
- GATA3 (GATA binding protein 3)
- GATA6 (GATA binding protein 6)
- GPC1 (glypican 1)
- GSTM3 (glutathione S-transferase mu 3)
- H2AC6 (H2A clustered histone 6)
- H2BC5 (H2B clustered histone 5)
- HBP1 (HMG-box transcription factor 1)
- HMG20B (high mobility group 20B)
- HMGCS1 (3-hydroxy-3-methylglutaryl-CoA synthase 1)
- HSPB8 (heat shock protein family B (small) member 8)
- IGFBP3 (insulin like growth factor binding protein 3)
- IL1R1 (interleukin 1 receptor type 1)
- ITGAV (integrin subunit alpha V)
- JUP (junction plakoglobin)
- KDM5D (lysine demethylase 5D)
- KLHL24 (kelch like family member 24)
- KRT19 (keratin 19)
- KRT7 (keratin 7)
- KRT8 (keratin 8)
- LAPTM4B (lysosomal protein transmembrane 4 beta)
- LBH (LBH regulator of Wnt signaling pathway)
- LDOC1 (LDOC1 regulator of NFKB signaling)
- LIMCH1 (LIM and calponin homology domains 1)
- LOC100505650
- LPIN1 (lipin 1)
- MAGEA3 (MAGE family member A3)
- MAGEA6 (MAGE family member A6)
- MAGED2 (MAGE family member D2)
- MBNL2 (muscleblind like splicing regulator 2)
- MMP19 (matrix metallopeptidase 19)
- MUC1 (mucin 1, cell surface associated)
- MYL9 (myosin light chain 9)
- NFKBIA (NFKB inhibitor alpha)
- NISCH (nischarin)
- NPR1 (natriuretic peptide receptor 1)
- NTS (neurotensin)
- NXN (nucleoredoxin)
- PALLD (palladin, cytoskeletal associated protein)
- PBXIP1 (PBX homeobox interacting protein 1)
- PDE10A (phosphodiesterase 10A)
- PDLIM1 (PDZ and LIM domain 1)
- PGGHG (protein-glucosylgalactosylhydroxylysine glucosidase)
- PGRMC2 (progesterone receptor membrane component 2)
- PIR (pirin)
- PNRC1 (proline rich nuclear receptor coactivator 1)
- PRKCI (protein kinase C iota)
- PTP4A3 (protein tyrosine phosphatase 4A3)
- PTPN13 (protein tyrosine phosphatase non-receptor type 13)
- PTPRM (protein tyrosine phosphatase receptor type M)
- QPRT (quinolinate phosphoribosyltransferase)
- RHOB (ras homolog family member B)
- SC5D (sterol-C5-desaturase)
- SCGB1D2 (secretoglobin family 1D member 2)
- SCNN1A (sodium channel epithelial 1 subunit alpha)
- SINHCAF (SIN3-HDAC complex associated factor)
- SLC1A1 (solute carrier family 1 member 1)
- SLC2A3 (solute carrier family 2 member 3)
- SLC38A2 (solute carrier family 38 member 2)
- SLC7A11 (solute carrier family 7 member 11)
- SOX4 (SRY-box transcription factor 4)
- SPON2 (spondin 2)
- SQSTM1 (sequestosome 1)
- SSPN (sarcospan)
- STXBP2 (syntaxin binding protein 2)
- SULT1A1 (sulfotransferase family 1A member 1)
- TAGLN (transgelin)
- TCEAL9 (transcription elongation factor A like 9)
- TCF4 (transcription factor 4)
- TGFBR3 (transforming growth factor beta receptor 3)
- THBS2 (thrombospondin 2)
- TNNC1 (troponin C1, slow skeletal and cardiac type)
- TPM1 (tropomyosin 1)
- TPM2 (tropomyosin 2)
- TSPAN13 (tetraspanin 13)
- VTCN1 (V-set domain containing T cell activation inhibitor 1)
- YPEL5 (yippee like 5)
- ZFP36 (ZFP36 zinc finger CCCH-type)
- ZHX2 (zinc fingers and homeoboxes 2)

Down-regulated or lower (104):
- PLPBP (pyridoxal phosphate binding protein)
- EREG (epiregulin)
- RRM2 (ribonucleotide reductase regulatory subunit M2)
- RFC3 (replication factor C subunit 3)
- FOSL1 (FOS like 1, AP-1 transcription factor subunit)
- HBEGF (heparin binding EGF like growth factor)
- FANCI (FA complementation group I)
- GINS1 (GINS complex subunit 1)
- DTL (denticleless E3 ubiquitin protein ligase adapter)
- CDK1 (cyclin dependent kinase 1)
- MALL (mal, T cell differentiation protein like)
- AURKB (aurora kinase B)
- STX1A (syntaxin 1A)
- MCM3 (minichromosome maintenance complex component 3)
- RAD23B (RAD23 nucleotide excision repair protein B)
- CA2 (carbonic anhydrase 2)
- DHFR (dihydrofolate reductase)
- SMAGP (small cell adhesion glycoprotein)
- SOX9 (SRY-box transcription factor 9)
- PCLAF (PCNA clamp associated factor)
- STEAP1 (STEAP family member 1)
- SMC1A (structural maintenance of chromosomes 1A)
- MCM2 (minichromosome maintenance complex component 2)
- FEN1 (flap structure-specific endonuclease 1)
- DUSP6 (dual specificity phosphatase 6)
- ZWINT (ZW10 interacting kinetochore protein)
- SLC20A1 (solute carrier family 20 member 1)
- MCM7 (minichromosome maintenance complex component 7)
- MYBL1 (MYB proto-oncogene like 1)
- EFNB2 (ephrin B2)
- EZH2 (enhancer of zeste 2 polycomb repressive complex 2 subunit)
- CDC25A (cell division cycle 25A)
- H4C3 (H4 clustered histone 3)
- TUBG1 (tubulin gamma 1)
- ACYP1 (acylphosphatase 1)
- NETO2 (neuropilin and tolloid like 2)
- MYO10 (myosin X)
- MELK (maternal embryonic leucine zipper kinase)
- MCM10 (minichromosome maintenance 10 replication initiation factor)
- RRM1 (ribonucleotide reductase catalytic subunit M1)
- CDCA4 (cell division cycle associated 4)
- PRSS3 (serine protease 3)
- TMEM158 (transmembrane protein 158)
- IL13RA2 (interleukin 13 receptor subunit alpha 2)
- YKT6 (YKT6 vesicular SNARE protein)
- PHLDA1 (pleckstrin homology like domain family A member 1)
- TOP2A (DNA topoisomerase II alpha)
- TNC (tenascin C)
- TRIP13 (thyroid hormone receptor interactor 13)
- KIF15 (kinesin family member 15)
- SPATS2L (spermatogenesis associated serine rich 2 like)
- SPRY2 (sprouty RTK signaling antagonist 2)
- TMEM176B (transmembrane protein 176B)
- RPA1 (replication protein A1)
- ABL1 (ABL proto-oncogene 1, non-receptor tyrosine kinase)
- CHI3L1 (chitinase 3 like 1)
- MAMLD1 (mastermind like domain containing 1)
- KIF18B (kinesin family member 18B)
- S100B (S100 calcium binding protein B)
- TGFA (transforming growth factor alpha)
- SPRY4 (sprouty RTK signaling antagonist 4)
- USP1 (ubiquitin specific peptidase 1)
- DNMBP (dynamin binding protein)
- MMP1 (matrix metallopeptidase 1)
- POLE2 (DNA polymerase epsilon 2, accessory subunit)
- CEACAM1 (CEA cell adhesion molecule 1)
- PCNA (proliferating cell nuclear antigen)
- SMC2 (structural maintenance of chromosomes 2)
- DKK1 (dickkopf Wnt signaling pathway inhibitor 1)
- MCM6 (minichromosome maintenance complex component 6)
- SATB2 (SATB homeobox 2)
- CTPS1 (CTP synthase 1)
- MCM5 (minichromosome maintenance complex component 5)
- MGLL (monoglyceride lipase)
- MCM4 (minichromosome maintenance complex component 4)
- CXCL1 (C-X-C motif chemokine ligand 1)
- ETV1 (ETS variant transcription factor 1)
- UBE2C (ubiquitin conjugating enzyme E2 C)
- PLAUR (plasminogen activator, urokinase receptor)
- DNAJC9 (DnaJ heat shock protein family (Hsp40) member C9)
- PRIM1 (DNA primase subunit 1)
- CENPU (centromere protein U)
- LIG1 (DNA ligase 1)
- MTHFD1 (methylenetetrahydrofolate dehydrogenase, cyclohydrolase and formyltetrahydrofolate synthetase 1)
- NT5E (5'-nucleotidase ecto)
- NCAPG2 (non-SMC condensin II complex subunit G2)
- EIF4EBP1 (eukaryotic translation initiation factor 4E binding protein 1)
- CD44 (CD44 molecule (IN blood group))
- RANBP1 (RAN binding protein 1)
- PLAU (plasminogen activator, urokinase)
- PLP2 (proteolipid protein 2)
- GINS2 (GINS complex subunit 2)
- SCML1 (Scm polycomb group protein like 1)
- DUSP4 (dual specificity phosphatase 4)
- TIPIN (TIMELESS interacting protein)
- STC1 (stanniocalcin 1)
- TSPAN5 (tetraspanin 5)
- RFC4 (replication factor C subunit 4)
- NPM3 (nucleophosmin/nucleoplasmin 3)
- SUV39H1 (SUV39H1 histone lysine methyltransferase)
- CCND1 (cyclin D1)
- PHLDA2 (pleckstrin homology like domain family A member 2)
- ASF1B (anti-silencing function 1B histone chaperone)
- PLAT (plasminogen activator, tissue type)
